Organism: Homo sapiens
Source: Harmonizome dataset Carcinogenome Chemical Perturbation Carcinogenicity Signatures
Set type: small molecule perturbation
Association: gene-small molecule perturbation associations by differential expression of gene following small molecule perturbation
Measurement: gene expression by L1000 assay

Increased expression (26):
- NOTCH1 (notch receptor 1)
- MYLK (myosin light chain kinase)
- CSK (C-terminal Src kinase)
- NUDT9 (nudix hydrolase 9)
- ABHD4 (abhydrolase domain containing 4, N-acyl phospholipase B)
- MAP7 (microtubule associated protein 7)
- TLR4 (toll like receptor 4)
- SSBP2 (single stranded DNA binding protein 2)
- TMEM109 (transmembrane protein 109)
- HOOK2 (hook microtubule tethering protein 2)
- ARL2 (ARF like GTPase 2)
- GPATCH8 (G-patch domain containing 8)
- JADE2 (jade family PHD finger 2)
- LYN (LYN proto-oncogene, Src family tyrosine kinase)
- PRAF2 (PRA1 domain family member 2)
- CCNF (cyclin F)
- TMED1 (transmembrane p24 trafficking protein 1)
- CHEK2 (checkpoint kinase 2)
- COL9A3 (collagen type IX alpha 3 chain)
- ALG9 (ALG9 alpha-1,2-mannosyltransferase)
- CD40 (CD40 molecule)
- TRAM2 (translocation associated membrane protein 2)
- MANBA (mannosidase beta)
- MAPKAPK5 (MAPK activated protein kinase 5)
- EMC7 (ER membrane protein complex subunit 7)
- MCM3 (minichromosome maintenance complex component 3)

Decreased expression (34):
ADI1, CDC20, LDHD, ST6GALNAC2, PPP2R5E, TES, TARBP1, CHIC2, CRK, PCNA, TBC1D31, GNA11, AZGP1, DSG2, ZNF586, ALDH7A1, TWF2, PRPF4, TXK, IL18R1, DDIT4, SERPINB10, MS4A2, JPH3, MS4A3,
TSGA10, RIT2, PIBF1, LGMN, SLC35F2, SDHAF3, MAPK13, GPATCH2, MYH1

Gene set: CRCGN011_HEPG2_24H:P23
benzoin 2.49 um perturbation at 24 h in HEPG2 (Carcinogenome)
